A-Vietnam-1203_CIP048_RG4-2004(H5N1)HAAvirmut_4day-MOI-10^4_None_GSE37572
Homo sapiens, Harmonizome dataset GEO Signatures of Differentially Expressed Genes for Viral Infections

Study: GSE37572
Link: http://www.ncbi.nlm.nih.gov/geo/query/acc.cgi?acc=GSE37572
Set type: virus perturbation
Association: gene-virus associations by differential expression of gene following viral infection
Measurement: gene expression by microarray

Increased expression (299):
DCP2, SMC1B, TENT4A, RNF213, ERP29, ADAR, MITD1, MARK4, PNPT1, MAF, TMEM106A, LHX2, CFB, USP18, SCARB2, MRPL18, SGCB, XAF1, MTHFR, SLA2, STAG3, DAXX, TAPBP, PLEKHA2, MCM9,
ISG20, IFIT2, TBC1D20, TMEM127, SRP54, PKN3, TMEM176B, RPN1, TRADD, ONECUT2, DHX58, ZC3HAV1, SOCS1, DSG1, PSMD10, CALML5, SYT13, CCDC88A, TRIM25, PTPRJ, GNB4, SNAP29, C12orf71, TOR3A, TMEM219,
RAB35, MCMBP, DENND1A, GDF3, STAT2, TCIRG1, SPATS2L, RSAD2, AIDA, MYD88, TDRD7, IL10, MAP3K14, NPC2, CXCL16, RCC2, COA5, MYT1L, PDE2A, OAS2, CLEC12A, NFXL1, SERPING1, CNGB3, COPS4,
APOD, NDC80, UBR4, RIPK1, APOBEC3B, CMPK2, RIGI, IFI35, LY6E, APOF, AOAH, FCGR1A, ANKFY1, CPNE2, HMGB2, LGALS3, DERL1, WDR37, TREX1, UBAC2, OAS1, CACNA1S, AUH, CALR, BLOC1S6,
CEP170, PSMA5, CBL, ERP44, FBXO42, TMEM176A, SYCP1, IL2RA, RNF34, ASCC3, TEX14, TRAPPC14, KCTD18, TMEM86B, CDK5RAP2, STX4, TMEM192, CORO2A, AXL, GADL1, GRK2, FXYD5, RAB43, SLC29A3, IL23A,
CXCL10, IFIH1, CRELD2, SLITRK5, UTP3, NR1H3, APOBEC1, GTSE1, CGAS, PARP12, CNIH4, TEX47, OGFRL1, TP63, TRIM26, MRPL1, C5orf15, SLC32A1, TRAFD1, MED8, TNF, NMRAL1, LGALS3BP, POLR3B, NIPA2,
UTP23, CD160, TMEM207, RILPL2, POLR3K, NCAM2, DCK, MOCOS, H4C16, IL18BP, CTDSPL2, ARHGEF37, AGRN, CCL1, PARP14, ATMIN, RASA4, PARP9, PARP10, ERAP1, CNNM4, BIN3, PDE4B, BLVRA, ANKLE2,
EXTL3, CABP7, H2AC7, B3GALNT1, NMI, WHAMM, OAS3, ZNF710, LAP3, RPGRIP1, IRF7, SMAP2, PIP5KL1, STARD5, IFITM3, XPO1, OCIAD1, RNF2, MTHFD2, CABP4, EIF2AK2, SAP30, TRIM31, N4BP1, SCO1,
SMCR8, GLRA1, MINPP1, SMU1, C2, SERP1, SCPEP1, RNF135, TAF12, WDFY1, USH2A, TYR, AP3B2, PDE7B, NFKBIB, DNAJC14, USP15, GABRG2, RNF19B, POLR1D, AZI2, NTRK1, RAB7B, OGFR, CFP,
C8A, PLBD2, RBM41, SLBP, POLD3, APAF1, BAZ1B, PDIA6, NEU4, CDK14, ZFP90, CABLES1, SELENOW, PPM1H, IRF9, GCA, LACC1, ADRM1, EN1, MRPL21, SLC37A2, ZNFX1, PRUNE2, MRPL45, MED11,
PSME2, ERG28, MED1, BFAR, IFIT3, TMEM38B, FER, JPT1, PDK3, DDX10, TOR1AIP1, ASB13, PCDH15, MAD2L1BP, ATF1, GNPDA1, PDPN, KBTBD12, SLFN12L, LAMP2, TMEM169, LYN, RNF139, TMEM171, KCNK16,
CDKN2D, SPTLC1, TCEAL7, ANKRD22, NDUFS4, LAG3, RNF25, SERPINB4, USP25, GPSM3, SLF2, CHMP4B, PPP2R5E, CLN8, TPST2, ZNF236, ADGRB1, SDC3, CCNYL1, LNPEP, CTTNBP2NL, CANX, CRYBB1, OR11A1

Decreased expression (300):
DLG1, PITX1, LYPLAL1, IGFBP3, MDH1, TMEM64, ANKH, SULT1B1, PLEKHA5, DYNLT3, SDHAF4, FAM91A1, RPL17, WDR13, RPS13, ING3, ZNF565, RAPGEFL1, SLC9A6, ZZZ3, SCAI, FSD2, RPS11, BTBD1, KCNJ6,
UBE2E2, CUL7, ZNF322, UBQLN2, EEF1A1, PPARGC1A, CHADL, CACNB2, ITGA11, PROM2, CPSF7, DNAI7, ZNF613, ZNF329, TCF12, HS2ST1, FUCA2, MPC1, RANBP10, CARNMT1, SDHA, TRAF3IP2, AVPI1, PHKB, ANTXR2,
LMOD2, ABAT, C1orf115, NOS1, GSK3B, TMEM203, TM2D2, POLR2M, SLC23A2, ATP5F1C, DPP8, ACOT13, PKP2, CST6, PI4KA, SGSH, RPL18A, NRP1, ATRNL1, CACNA1B, LRIG2, HIGD2A, RNPC3, TTLL3, SCN9A,
GBA2, MANEA, NDUFC2, SIPA1L2, USP53, CSNK2A2, THAP11, CX3CL1, MTX3, THRAP3, CILK1, ABHD18, PIK3R4, BAG4, IFT80, ZEB1, WAC, UQCRHL, PHKG2, ANTXR1, VPS13D, DHRS7C, SCG5, SEC16B, ADSS2,
SGIP1, UBR1, AP4B1, RPS7, EZR, ADGRL1, CDC26, SLC25A11, GKN1, MSL1, MINAR2, VPS36, ARMCX1, PRKAG2, PRMT2, MYADML2, ZMYM3, JAK1, COG6, BBS5, DIDO1, YES1, NDST1, IPMK, CPE,
CBFA2T2, RNF138, CAB39L, CLCN3, ZP3, CPPED1, CHST3, SLC30A9, TOGARAM1, COL27A1, TTC3, RD3, ADH7, TRIM23, CD36, KLHDC2, ZNF846, ZNF276, KBTBD7, UBQLNL, KIAA0825, CTNNAL1, PLPP6, GRSF1, UQCRC2,
CAPRIN2, CATSPERB, DDAH2, DDR2, ZNF280B, WWTR1, TRPM7, RALGAPA1, MYL6B, CKM, PHTF1, ZDHHC20, KCNC3, PPP2R3A, RCN2, ARPC1A, FBXL17, ENPP1, AKTIP, RPL9, MGRN1, PGRMC2, RHOQ, MAPK8IP1, WSCD2,
DENND11, IGFALS, ARHGAP20, ARHGEF33, SPATS1, CALR3, HNRNPH1, CARF, NACA, ACOX3, RIMOC1, LYPD1, ARSA, XPOT, CHST9, DNER, SLC6A19, FMO4, CCDC182, SPINT4, RASSF3, PPIG, THAP12, RAB39B, PLP1,
COL20A1, GGA2, TBCEL, SPMIP4, EI24, RPL11, HS6ST2, LTBP3, TMEM132B, ELK4, FAM43A, PRKAR2B, OSBPL3, FMC1, WNK2, RPL23, PEPD, ZNF287, MEF2C, ZCCHC12, INPP5B, TFB2M, TBATA, BTF3L4, BRWD1,
FAM149A, GID4, SPPL3, SAMTOR, CD9, LRRC39, CDH10, CRIP1, RPL4, CAPN7, CISD1, SLC26A8, PURB, TARDBP, RPL22, PEX11B, ZNF608, MAST1, PHKG1, PRKD1, TIGD5, NMNAT2, MECOM, LAS1L, COMMD3-BMI1,
CHKA, FGFRL1, KLHL31, POU6F1, ARL5A, RPL10A, SACK1C, ASXL1, FDXACB1, IQCB1, RPL5, NCALD, ZNF746, DCP1B, PPP4R3B, TOMM7, PLEKHG3, SLC5A8, SRR, OSBPL1A, ESYT3, CCN3, NUDT7, NSUN4, PDHB,
SYNJ2, MYCBP, DBNDD1, SLC25A18, HIBCH, ATG2A, KISS1, SHARPIN, FAR1, PCNX1, SCRIB, ANAPC13, LMNTD1, IKBKG, CREG1, CILP2, RPA1, P2RY4, RTL3, IRAK1BP1, ARHGEF11, PIAS2, MAST4, EML4, PDE1C
